Silenced gene: WBP11
Species: Homo sapiens
Database: CM4AI KOLF21J CRISPRi Gene Perturbation Atlas, Harmonizome

Up-regulated genes (453):
A2ML1, ABCC9, ABHD11, ABITRAM, ACBD6, ACOT12, ACOT2, ADAM11, ADAMTS18, ADAMTS7, ADH1A, ADM5, ADPRH, AFAP1L1, AJM1, AK8, ALDH1A2, ALG1L2, ALPK1, ANG, ANGPTL7, ANXA5, AOX1, APBB1, APBB1IP,
APOBEC3B, APTX, AQP11, ARL8A, ARRDC2, ASIC2, ASIC4, ATAD3C, ATG2A, ATP1B1, ATP5F1A, ATP6V1G2, ATP6V1H, BATF2, BRAT1, BRWD1, BST1, C10orf95, C11orf42, C12orf42, C17orf100, C17orf78, C1QTNF6, C3orf49, CA3,
CACNB1, CALHM2, CAND1, CASKIN1, CASR, CAV2, CAV3, CC2D1A, CCDC102A, CCDC158, CCDC30, CCDC39, CCDC61, CCDC62, CCL25, CCL3L3, CCM2L, CCNE2, CD160, CD164L2, CD276, CD53, CDCP2, CDK5RAP3, CDKN2A,
CEP112, CEP97, CER1, CERCAM, CFAP206, CFAP44, CHIT1, CHL1, CLCN2, CNN1, CNOT4, CNTN5, COL11A2, COL7A1, COLGALT2, COPA, CPNE5, CPT1B, CRACDL, CRB2, CREG2, CRYAB, CXCL1, CXCL14, CYP11A1,
CYP2F1, CYP7B1, DAZL, DCAF12, DCTD, DDHD2, DENND1C, DESI2, DGAT2, DNA2, DNAH12, DNAI3, DNAJC7, DSCAM, DSCAML1, DUSP1, DYRK4, EAF1, EBF2, ECE2, EEF1AKMT3, EFHB, ELFN1, ELOVL2, EMCN,
EOLA1, EPHA3, ESR2, ETV1, EVI5, EYA4, EYS, F13A1, F3, FAM131B, FAS, FASTKD5, FBXL19, FCER1G, FERMT3, FES, FEZF1, FGF1, FGF14, FHIP2B, FICD, FIMP1, FKBPL, FLACC1, FNDC5,
FOSL1, FRS3, FSCN3, FUT3, GABRR1, GALNTL6, GAPDHS, GARRE1, GCC1, GDF15, GEM, GLRA1, GNA15, GNGT2, GOLGA4, GOLGA6L10, GP1BA, GPATCH1, GPR141, GPR75-ASB3, GRIK3, GRIN2C, GTF2I, H2BC12, H3C10,
H4C5, HCN4, HDAC9, HID1, HIP1R, HLA-DMA, HNRNPH1, HPR, HSD17B3, HSF5, HTR2B, HYKK, IAPP, IARS2, ICOSLG, IFFO2, IFT46, IGSF10, IKZF3, IL17RB, INO80, INPP5J, INSYN2B, IQCC, IQCJ,
IQUB, IRX3, ITGA4, JAK2, JSRP1, KBTBD11, KCTD18, KIAA1614, KIF25, KIF6, KRT17, KRTDAP, LAMA4, LAPTM4A, LEKR1, LEP, LHFPL7, LHX6, LILRB3, LIMCH1, LINC02798, LIPT1, LMBRD2, LMO2, LMX1A,
LOC122539214, LRFN1, LRIG2, LRRC51, LRRC7, LRRC8B, LRTM3, LSM8, LTB, LTB4R, LYG2, MAEL, MAGEB1, MAP1LC3C, MCOLN3, MEI4, MEOX2, MGAM, MNAT1, MOCS1, MORF4L2, MRO, MRPL36, MRPS16, MS4A4E,
MSR1, MSS51, MST1, MT1G, MT1X, MTHFSD, MTPN, MTSS2, MYL5, NAA15, NAA80, NAV2, NBPF14, NDUFB5, NF2, NKX3-1, NLRC4, NLRP12, NMNAT1, NOTCH2NLR, NPFF, NPIPB7, NRIP2, NXPH1, NYAP1,
OAZ3, OCA2, OPN1SW, OR2A14, OR2A42, ORC4, OXLD1, OXT, PABIR3, PADI1, PANK4, PANX1, PCCA, PCDH9, PCDHGA11, PCDHGA2, PCDHGA3, PCDHGA8, PCSK4, PDE1B, PDK2, PFDN2, PHACTR3, PHYHIP, PINLYP,
PM20D1, PMEPA1, PON1, PP2D1, PPAT, PPEF1, PPIL3, PPOX, PPP1R42, PRELID3B, PRKACA, PRMT2, PRMT6, PROKR2, PRSS50, PRXL2C, PSTPIP2, PTGER4, PTTG2, PUS10, RAB27A, RAB3A, RAB9B, RABL2A, RAD51AP2,
RAMAC, RAMACL, RBIS, RBM46, RD3, RIC8B, RIN1, RIPK4, RMC1, RND1, RPP25, RPP30, RRAD, RSBN1, RUMY4, RWDD2B, SBSN, SCUBE3, SEC14L6, SEC31B, SERPINB4, SESN1, SEZ6L, SFMBT1, SFT2D1,
SGCZ, SH3BP5L, SHBG, SIK1, SIM1, SLC22A13, SLC25A48, SLC25A5, SLC6A1, SLC8A2, SLCO1B1, SLFN5, SLIT1, SLITRK4, SMIM17, SMIM36, SMPDL3A, SMTNL1, SNORC, SNRPD2, SNRPF, SNX15, SOCS5, SOCS6, SP8,
SPAG4, SPN, SPP1, SPTLC3, SRSF4, SSC5D, SSNA1, STAC2, SULT2B1, SVOPL, SYNE4, SYNGR3, SYT10, SYT14, TAL2, TANGO2, TAS2R4, TBCA, TBPL1, TCL1A, TCP11L2, TECPR1, TFPI, TIMP4, TLR3,
TMEM150B, TMEM171, TMEM187, TMEM200A, TMEM201, TMEM217, TMEM236, TMEM267, TMEM61, TP73, TPD52L1, TRIM3, TRIM73, TRIR, TRMT112, TRPM4, TRPM6, TTLL13, TUBGCP6, TULP2, TYW2, UBE2Q2, UBN2, UBR7, UCN,
UFM1, UNKL, USP40, VSTM2L, WDR5B, WDR70, XCL1, XPO1, ZAN, ZBTB12, ZBTB47, ZDHHC24, ZNF132, ZNF184, ZNF212, ZNF221, ZNF284, ZNF30, ZNF354A, ZNF404, ZNF449, ZNF490, ZNF563, ZNF575, ZNF699,
ZNF816, ZNF853, ZSCAN22
